Gene set: BRD-K12393722_1-benzhydryl-4-[(5-methyl-4-nitroisoxazol-3-yl)carbonyl]piperazine BRD-K12393722_VCAP_6.0_h_10.0_um
Species: Homo sapiens
Database: Harmonizome dataset LINCS L1000 CMAP Signatures of Differentially Expressed Genes for Small Molecules
Set type: small molecule perturbation
Association: gene-small molecule associations by differential expression of gene following small molecule perturbation
Measurement: gene expression by L1000 assay

Increased expression (37):
- ME1 (malic enzyme 1)
- KDM3A (lysine demethylase 3A)
- KRT6B (keratin 6B)
- INSIG1 (insulin induced gene 1)
- SERPINA3 (serpin family A member 3)
- HMOX1 (heme oxygenase 1)
- DHCR7 (7-dehydrocholesterol reductase)
- MAFB (MAF bZIP transcription factor B)
- IGKV4-1 (immunoglobulin kappa variable 4-1)
- TNFAIP3 (TNF alpha induced protein 3)
- TMEM45A (transmembrane protein 45A)
- FOSB (FosB proto-oncogene, AP-1 transcription factor subunit)
- NEAT1 (nuclear paraspeckle assembly transcript 1)
- XIST (X inactive specific transcript)
- 1060P11.3
- JUN (Jun proto-oncogene, AP-1 transcription factor subunit)
- SQLE (squalene epoxidase)
- FOXO3 (forkhead box O3)
- ZFP36 (ZFP36 zinc finger CCCH-type)
- KLF6 (KLF transcription factor 6)
- CD163 (CD163 molecule)
- ADM (adrenomedullin)
- SOX4 (SRY-box transcription factor 4)
- MSMO1 (methylsterol monooxygenase 1)
- DEPP1 (DEPP autophagy regulator 1)
- VGLL4 (vestigial like family member 4)
- GADD45B (growth arrest and DNA damage inducible beta)
- DNAJB1 (DnaJ heat shock protein family (Hsp40) member B1)
- LDLR (low density lipoprotein receptor)
- HSPA1A (heat shock protein family A (Hsp70) member 1A)
- HSPA6 (heat shock protein family A (Hsp70) member 6)
- RGS1 (regulator of G protein signaling 1)
- S100A10 (S100 calcium binding protein A10)
- DDIT4 (DNA damage inducible transcript 4)
- CLEC11A (C-type lectin domain containing 11A)
- FDFT1 (farnesyl-diphosphate farnesyltransferase 1)
- HMGCS1 (3-hydroxy-3-methylglutaryl-CoA synthase 1)

Decreased expression (11):
ALCAM, ALOX5, CDH6, ENPP2, GSTM3, HAT1, IDO1, MYC, PSMB8, SDC2, SLC25A13
